Glucagon Contributes Zonation Gcg GSE110672 1
Mus musculus, Enrichr library RNAseq Automatic GEO Signatures Mouse

Study: GSE110672
Set type: genes differentially expressed between conditions of a GEO RNA-seq study

Up-regulated or higher (250):
1600014C10Rik, Aatk, Abcg2, Acaca, Acad12, Acox3, Actn1, Adck5, Adgrg2, Adgrv1, Adrb3, Agl, Akr1b1, Aldoc, Anxa4, Aox3, Apoa4, Aqp8, Arhgap10, Arl2bp, Asah2, Atg14, Atp9a, Bnip3, Bok,
Btbd8, C1ra, C1s1, Ca2, Capn1, Capn2, Castor2, Cav1, Cav2, Ccm2l, Ccpg1, Cep170, Ces1d, Ces2b, Ces2e, Ces2g, Ces4a, Cfd, Cfh, Cib3, Cidec, Clcn7, Cmas, Cmtm6, Cops7b,
Cox18, Cox19, Cp, Cped1, Cpne2, Cpq, Cpsf4l, Crybg2, Csad, Csrp3, Ctsc, Cyp2c38, Dclre1c, Ddhd2, Ddo, Defb1, Dipk1a, Dipk2a, Dnaaf9, Eif4e3, Eif4ebp3, Eml6, Enpp5, Enpp6, Ephx1,
Exoc4, F2r, Fabp5, Fam117a, Fitm2, Fkbp1a, Flii, Flt4, Fmnl2, Fnbp1, Gabarapl2, Galc, Galk1, Gask1a, Gbe1, Glg1, Glo1, Gm4952, Gm6166, Gm8941, Gmds, Gnai1, Golm1, Golm2, Gprin3,
Gria3, Hipk2, Hr, Hsd17b6, Hspb1, Idua, Ift122, Igf2bp2, Iigp1, Inhba, Itih5, Klhdc8b, Lgmn, Lhx6, Limk1, Lrrc39, Lyve1, Maoa, Map4, Marchf8, Mdfic, Mfge8, Mfsd1, Mfsd6, Micu2,
Mmp15, Mroh1, Mttp, Mup-ps19, Mup-ps20, Mup13, Mup18, Mup20, Myo1c, Myo6, Naa35, Nampt, Nceh1, Niban2, Nlrp12, Nox4, Npnt, Cnp, Nrp2, Nucb1, Nup210, Nxpe2, Osbpl3, Papln, Paqr9,
Pcp4l1, Pcyox1, Pdilt, Pdk1, Pdzk1ip1, Peg10, Peg3, Pex11a, Phaf1, Pid1, Pitpnm1, Pkhd1, Pklr, Plbd2, Pltp, Ppm1m, Ptbp2, Tep1, Ptges, Ptgr1, Rab3d, Rab3gap1, Rab43, Ralgps1, Rarres1,
Rbbp4, Rbpms2, Reck, Reep5, Rgs5, Rnf123, Rogdi, Rsf1, Rtn4, S2bpcox16, Sacs, Sar1b, Septin10, Serinc2, Serpina7, Serpinb6b, Serpinb9, Sesn1, Setd7, Spp1, Sh3bgrl2, Sh3bp4, Slc16a12, Slc17a2, Slc17a5,
Slc17a8, Slc23a2, Slc27a2, Slc2a2, Slc2a8, Slc43a2, Slc6a16, Slc6a9, Slc9a6, Slco1a1, Smad9, Smurf1, Smyd2, Sorbs1, Spata22, Sptb, Srpk1, Ssh2, Sumf1, Synj2, Me1, Tgfbrap1, Tgoln1, Tkt, Tmem268,
Tnfrsf19, Tpk1, Tpm1, Tpm2, Tpmt, Tpst1, Trrap, Tsga10, Tspan14, Ttc3, Tut7, Txnip, Ucp2, Ugt1a6a, Ugt3a2, Unc13b, Vnn1, Vnn3, Vps13b, Vtcn1, Wipi1, Wnk4, Xylt2, Zfp810, Znrf2

Down-regulated or lower (250):
Qdpr, Them4, Sulf2, Enpep, Ppa1, Sdsl, Got1, Susd4, Dynll2, Tuba4a, Fah, Slc3a1, Dpyd, Angptl3, Ahcy, Timm10, Ptgr3, Gstm7, Med28, Fras1, Sgsm2, Elovl2, Coq10a, Agmat, Pus3,
H2-Q1, Chic1, Nags, Aldh1l1, Fam169b, Aars1, Plce1, Sdc1, Suox, Slc25a22, Borcs7, Agxt, Gpat4, Lap3, Cyp4f15, Tmem86b, Adra1b, Cnnm2, As3mt, Fbp1, Slc1a2, Tufm, Mtmr7, Etfb, Zfp395,
Rundc3a, Ttc36, Gtf2e1, Haao, Nostrin, Slc43a1, Gstt3, Bag2, Prdx6, Gnmt, Cyth1, Tmem63a, Slco1a4, Irs1, Tom1l1, Aass, Gas2, Pde4b, Tmem19, Adk, Hacd1, Ttc38, Spsb4, Hal, Uox,
Mdh1, Asl, Flt3l, Apon, Dtwd1, H2-Q10, Tmem256, Gls2, Spin1, Dpy19l3, Rnd1, Hgd, Oaf, Apol7a, Tmem120a, C1rl, Sds, Orm2, Dnhd1, Epb41, Nit2, Etnppl, Cbs, Slc26a1, Ankrd33b,
Gm5424, Pou2af2, Tmt1b, Slc13a2, Ftcd, Dtx4, Dop1b, Dcaf11, Nr5a2, Aldh1b1, Abca3, Pxmp2, Ethe1, Noct, Oat, Fh1, Leap2, Slc35e1, Gnat1, Agxt2, Mocs1, Paox, Cth, Cox10, Rnase4,
Stra6l, Sorbs3, Tspyl4, Fat1, Nnmt, Cmbl, Mpeg1, Man2a1, Fads2, Arl13b, Igfbp4, Robo1, Abhd2, Tdo2, Slc16a5, Ivd, Tjap1, Lnx2, Fads6, Acy1, Acmsd, Gstm2, Hes6, Pah, Slc25a48,
Tesmin, Slc38a3, Cela1, Bcl9l, Neb, Abat, Gnpda1, Tspan9, Degs1, Lhpp, Sult5a1, Tshz2, Eefsec, Dmac2, Abhd14b, Ttc39b, Papss2, Txn2, Gstk1, Mrps31, Fads1, Mdh2, Tmem14c, Ddt, Pcsk5,
Tmem266, Elovl3, Supt5, BC024139, Mrpl14, Slc67a1, Gpt, Idh2, Ctcfl, Vps45, Ugt2a3, Lag3, Cyp17a1, Atosa, Mat1a, Crcp, Kctd15, Atp5mc1, Hspa9, Trim8, Gnpnat1, Cdc42ep5, Scnn1a, Zbtb7b, Pglyrp2,
Hpd, Prodh, Atf5, Pla1a, Slc25a15, Gstm6, Zap70, Cyp2a5, Ang, Rbm8a2, Hip1r, S1pr5, Cps1, Gstm3, Ass1, Rps4l, Kynu, Cyp4v3, Atp4a, Uroc1, Zfpm1, Ttyh2, AI606181, Asns, mt-Nd3,
Aldh4a1, Lrtm1, Cox7a2, Sult1a1, Mmd2, AC152063.15, Gldc, Hapln4, Slc7a2, Arg1, Peds1, Nat8f2, Bco1, Epop, Ncald, Acat3, Grk5, Ugt2b1, Sardh, Slc38a4, Fuom, Tmem42, Sigirr, Atp1b1, Mfsd2a
